Organism: Homo sapiens
Source: Enrichr library LINCS L1000 Chem Pert
Set type: genes differentially expressed after treatment with a drug or compound
Resource: https://clue.io/

Up-regulated or higher (76):
ABCG1, ALCAM, AOC1, APOD, ARL6IP5, C1RL, CCDC92, CCL5, CCN2, CCNG1, CDH1, CHMP1B, CMAHP, CXADR, CXCL8, DYNLT3, ERBB3, FOLR1, FOXO4, GAS6, GPX3, GRAMD2B, H1-2, H2BC4, HLA-E,
HSD17B11, HTATIP2, IGFBP3, IRS2, ISG20, KLHL24, LBH, LPIN1, MAF, MAP1LC3B, MFAP5, MVP, MYH11, NDRG1, NKX2-1, NT5E, NTRK2, PDK4, PGF, PIK3IP1, PROM1, PRSS8, PSMB8, PXDC1, QPCT,
RABAC1, RAP1GAP, RFC5, RNF144A, RRAGC, SGK1, SH2D1A, SIDT2, SNAP23, SOX4, SPATA20, STXBP1, TAP1, TFF1, TFF3, TFPI, TMEM135, TPM1, TRAK1, TRPM4, TUBA1A, VPS13C, WASF3, WDTC1, WIPI1,
ZNF91

Down-regulated or lower (75):
IFITM3, UBE2C, TMX2, RRP15, ATP1B1, PRC1, MCM7, TFRC, LMNB1, DTL, TPM4, SRM, GINS2, MCM2, PPAT, MCM10, CDC6, FCN1, PUS7, TK1, BIRC5, KCTD12, HP, SRSF7, LAPTM4B,
FOSL1, CENPU, MCM3, EREG, GINS1, COL3A1, HMGB2, FIS1, DLEU1, PCNA, HPRT1, CHEK2, DDX10, CLU, MCM4, RANBP1, TMEM158, CYBB, MMP9, DPYD, S100A9, MRPS12, STEAP3, CDC45, CDC25A,
SLC75A1, PAICS, MCM5, POLE2, NOP56, MCM6, COL1A2, SMAD1, ARHGDIA, TOP2A, CDK1, AK4, ABCE1, CCNA2, FEN1, RRM2, BCAT1, RFC2, MRTO4, NR2F6, NXT1, ZWINT, NME1, TRIP13, CA2

Gene set: LJP006 HT29 24H-NVP-TAE684-3.33
